CPC006 VCAP 24H-15-deoxy-?12,14-prostaglandin j2-10.0
Homo sapiens, Enrichr library LINCS L1000 Chem Pert

Set type: genes differentially expressed after treatment with a drug or compound
Resource: https://clue.io/

Up-regulated or higher (64):
AASS, ABAT, ABCA1, ALDH18A1, ALDOB, ALOX5AP, ANKRD12, APMAP, ARHGAP32, ATF2, B3GALT1, BCL7B, BMP3, BNC2, CACNA1I, CANT1, CASKIN2, CD81, CD8B, CDC14B, CDHR1, CEP97, CLN3, CLOCK, COMMD4,
COX7B, CREB1, CYP3A43, EGOT, EIF3M, EIF5A, EP300, ERGIC3, ERLIN1, HBB, IGHM, KAT7, KCND3, KHDRBS3, LHX1, LOC100170939, LOXL1, MBNL2, METTL4, MISP, MYLK, NOC2L, NQO2, NRF1, PLP2,
PPFIBP2, PPIA, PPP1R14B, PRY, PTK2B, RPA1, RPAP1, RREB1, SPINK2, SYNGR3, WASHC3, ZWILCH, ZWINT, ZXDC

Down-regulated or lower (11):
ZRSR2, ZZEF1, AKR1C1, GM2A, HNRNPH2, ZYX, CAPRIN2, KAZALD1, CDK10, ZSCAN12, ACOT9
